Organism: Homo sapiens
Source: Enrichr library LINCS L1000 Chem Pert
Set type: genes differentially expressed after treatment with a drug or compound
Resource: https://clue.io/

Up-regulated or higher (22):
ADRA1A, PPIA, IGF1R, AP2S1, CENPN, CUL9, DGCR6L, IL16, ARID4B, ALPG, AKAP13, HNRNPA3, KAT8, IL6ST, GATA2, CYP2A7, AGPAT1, JUN, PPFIBP2, EPHB2, EHD2, IDH1

Down-regulated or lower (23):
ACSBG1, AMDHD2, APPBP2, ARHGAP35, ARPC2, ASMT, ATG9A, BCAT2, BNC1, BNC2, CBL, CCHCR1, COBLL1, COL4A3, CPNE6, DR1, ERC2-IT1, IGFBP1, IKBKE, NRIP1, SCP2, TM9SF3, TNIP1

Gene set: CPC009 A375 6H-BRD-K35133769-10.0
